Set: doxycycline DB00254 human GSE2624 sample 3077
Species: Homo sapiens
Database: Enrichr library Drug Perturbations from GEO
Study: GSE2624
Set type: genes differentially expressed after treatment with a drug or compound
Resource: http://www.ncbi.nlm.nih.gov/geo/

Up-regulated or higher (209):
IL7R, TNFRSF10B, SNRPA, GCH1, ASS1, RPL29, ESPL1, PSMB3, NINJ1, TRAF1, HLA-C, ARHGDIA, OAZ1, APOBEC3B, TIMP1, TRIM16L, KRT8, RNPS1, ARF3, KRT18, S100A11, SSNA1, MT1F, FBL, EFNA1,
GAL, NHERF1, HDGF, CSTB, IRF1, ACTG1, IL6, TNFAIP1, LASP1, LGALS1, RPL28, ICAM1, PSMB8, ACTB, SLPI, KLRC3, FTH1, RELB, EIF3G, GOT2, JAK1, COL7A1, SQSTM1, TNFAIP3, CFB,
CFL1, GPX1, COX7A2, CLU, TNFAIP2, ATP5MC1, RHOG, TUFM, RPS9, RPL41, BIRC2, SHC1, RPLP1, NFKBIA, CXCL8, AHNAK, PTP4A2, TNFRSF9, HLA-J, MCM7, AKR1B1, CYC1, HLA-F, TRAF4, NFKB1,
PSMB2, BST2, WBP2, RPS19, ACO1, H1-10, NFKBIE, RPS29, RPS10, FASN, PKM, TUBB4B, IFITM2, TNIP1, TAPBP, EMP3, STIP1, NNMT, GPI, AQP3, STRA13, GAS1, RPS16, BASP1, MICB,
KLRC1, RPS4X, PGD, CKB, GRINA, HLA-A, CYBA, TAP1, UBE2I, TAGLN2, COX6B1, IFNGR2, RPS5, SYNGR2, TRAF2, PFN1, RPL38, PSME2, CCL20, PLOD1, FAU, UQCRQ, IKBKE, GRM4, MT1H,
PSMC1, NDUFV1, HSPD1, HSPB1, COX8A, CDC20, TMEM147, FTL, LSM2, GAPDH, SLC39A14, TKT, IFITM3, PRDX2, NFKB2, IFITM1, PSME1, ILK, ARL2, OGFR, RPS18, TRAP1, HNRNPCL1, SUMO3, UQCRC1,
CHD4, B2M, TUBG1, TRIM16, RPS17, DENND2B, RPS15, ANXA2P3, SPR, ARFRP1, PTMS, TUBB2A, JTB, SOD2, TMED3, RPSA2, HLA-G, ADAR, IL32, PTGES, ARF5, MAZ, ABTB2, PSMB9, EEF1D,
PLK1, RPL8, NDUFS8, RPS2, LGALS3BP, HMGA1, UBA1, PCOLCE, BOLA2, EEF1G, TSPO, S100A3, NBL1, RUVBL2, VDAC3, LYPLA2, RPL32, WWC1, RHOA, TNFAIP8, RPL12, MT1A, IFI30, RPS3, CSF1,
ALG3, RPS28, SDCBP, RACK1, GNAI2, MCM2, SCAMP3, RPLP2, GFPT2

Down-regulated or lower (391):
AARS1, ACLY, ACTR2, ADGRG1, ADM, AFG3L2, AGPS, AKAP12, AMIGO2, ANXA1, ANXA5, AP2M1, APLP2, ARF4, ARHGEF18, ARL6IP1, ARPC2, ATF4, ATP13A3, ATP1B3, ATP2A2, BHLHE40, BMI1, BNIP3L, BTBD3,
BUB3, BZW1, C1D, C4BPB, CA9, CALCOCO2, CALM2, CALU, CAMSAP2, CAMTA2, CANX, CAP1, CAPN2, CAPRIN1, CAPZA1, CASC3, CBFB, CBX3, CCN1, CCN2, CCT2, CCT5, CD24, CD55, CDC42EP1,
CDKN1A, CDV3, CEBPB, CEP170, CGA, CKAP5, CLIC1, CLTA, CNBP, CNIH1, COL11A1, COL1A1, COL3A1, COL4A1, COL4A2, COX7C, CPS1, CREB3L2, CREM, CRIM1, CSE1L, CTNNA1, CYCS, CYFIP2, CYP1B1,
DAP, DDB1, DDIT3, DDX11, DDX21, DDX39B, DDX5, DEK, DIAPH1, DKC1, DNAJC9, DPM1, DSTN, DTX2P1-UPK3BP1-PMS2P11, DUSP1, DUSP11, DUT, DYNC1H1, DYNLL1, DYNLT3, EEF1A1, EEF2, EIF1, EIF1AX, EIF2S2,
EIF2S3, EIF3B, EIF3E, EIF3H, EIF3M, EIF4A2, EIF5, ELOC, ENO1, EPRS1, ERH, ETF1, EZR, FBXO9, FERMT2, FGF2, FHL2, FLNA, FNDC3A, FOXF2, FST, FSTL3, FUS, GANAB, GARS1,
GBE1, GDF15, GDI1, GNAS, GNG10, GNG11, GNG12, GOLGA8A, GPRC5A, H2AZ1, H2AZ2, H3-3B, H3P6, HDAC2, HGS, HIF1A, HMGB2, HMGN2, HNRNPA0, HNRNPA1, HNRNPA2B1, HNRNPAB, HNRNPH3, HNRNPK, HNRNPM,
HNRNPR, HNRNPU, HPCAL1, HPRT1, HSP90AA1, HSPA5, HSPE1, ID1, ID3, IER3, IGF1R, IGF2BP3, IGFBP4, IGFBP7, IL11, ITGB1, JUND, KHDRBS1, KLF9, KPNA2, KRT17, KRT7, LAMB1, LARP4, LDHA,
LDHB, LGMN, LMNB1, LOX, LPL, LRRFIP1, MACROH2A1, MAGEA5P, MAP1LC3B, MAPK1IP1L, MAPRE1, MARCKSL1, MARS1, MCL1, MCM6, MDH1, MFAP2, MORF4L2, MTHFD2, MYC, MYDGF, MYL12A, MYL12B, NACA, NBPF9,
NDRG1, NDUFAF3, NDUFB3, NDUFS1, NEAT1, NEK7, NONO, NPIPB3, NPM1, NPTN, NREP, NUCLEOLIN, NUP205, ODC1, OXCT1, PAICS, PAIP1, PALLD, PAM, PCBP1, PCLAF, PDCD6, PDE2A, PDE3A, PDHB,
PEA15, PEG10, PFKP, PFN2, PGK1, PGRMC1, PHLDA2, PICALM, PLAUR, PLEC, PLOD2, PLS3, PLXND1, PMP22, PPP1CC, PPP2CB, PPT1, PRDX3, PRDX4, PRKAG1, PRKAR1A, PRSS23, PSAP, PSMD2, PSMD5,
PTBP1, PTMA, PTP4A1, PTPRF, PTPRM, PXDN, RABGGTB, RAD21, RAN, RAP1B, RAPGEF2, RARS1, RBM3, RBMX, RHOBTB3, RHOD, RPL10A, RPL17, RPL22, RPL23, RPL23A, RPL24, RPL27, RPL31, RPL34,
RPL36A, RPL36AL, RPL37, RPL5, RPL6, RPL7, RPS13, RPS15A, RPS20, RPS23, RPS24, RPS25, RPS27, RPS27A, RPS3A, RPS6, RPS7, RRP1B, RTN4, S100A2, SARAF, SARS1, SDHA, SEC11A, SEC61G,
SELENOF, SEMA3A, SEPTIN2, SERBP1, SERPINE1, SERPINE2, SET, SFI1, SH3BP5, SIK1, SIVA1, SKP1, SLC1A5, SLC25A36, SLC25A5, SLC3A2, SLC7A11, SLC7A5, SNRNP200, SNRPG, SREBF1, SRP14, SRP19, SRP9, SRSF1,
SRSF11, SRSF2, SRSF3, STC2, STK24, SUB1, SUMO1, SUMO2, SYNCRIP, TAF9, TALDO1, TARS1, TBCA, TCEA1, TCF12, TCP1, TDG, TENT4A, TFPI, TGFBI, TM4SF1, TMED10, TMED2, TMEM59, TMSB10,
TMSB4X, TOMM20, TOP1, TOP1P2, TPM1, TPM4, TPR, TPT1, TPX2, TRA2B, TRAM2, TRIO, TRIP13, TRIP6, TUBA4A, TXNIP, U2AF1, UBA2, UBC, UBE2S, UPF3A, UQCRH, USP1, USP5, VBP1,
VCL, VEGFA, VIM, WDR1, XBP1, XPO1, YARS1, YBX3, YME1L1, YWHAB, YWHAE, YWHAQ, YWHAZ, ZCCHC14, ZNF146, ZWINT
